# GPANK1

Organism: Homo sapiens
Source: CM4AI KOLF21J CRISPRi Gene Perturbation Atlas, Harmonizome

Up-regulated genes (265):
SHISA8, HLA-DOB, ZNF521, OLA1, CAND1, ODF4, SLC36A2, TBCK, ZBED3, PLB1, LMOD2, MINAR2, CLGN, NRG2, LY6G6D, CSAG3, IER5L, DNAJB13, OR52E8, B3GNT8, BLNK, XPNPEP1, CEL, CD8A, EMP1,
HPD, HEATR9, MICAL1, SCN10A, MAJIN, IRGM, CRYGN, GLYR1, FIG4, DCDC2C, HAND2, FLCN, EXOC2, SPDYC, DLX4, TMEM71, PAGE2, COX8C, ACVRL1, LOC122526780, OR8D4, S100A5, CXCR2, LCN12, SPATA2L,
EGLN1, MAN2A1, ASB12, PTTG2, S100A1, PPP1R14D, IL6, APOL1, OCSTAMP, PRPH, TRAF5, GPR34, CEP89, PRR13, ABCC11, SPINK8, ARHGAP25, MAGI2, MFAP5, ADGRG4, PNMA8C, DNAH8, TBX22, NOL10, PABPC1L2B,
APOL3, LIPE, URI1, SULT1B1, GCSAM, SMLR1, KHDC3L, SMOC2, SCGN, PCSK7, GNAT3, TDRD5, MAGEB17, GAL3ST2, MSI2, EDA, CEMIP, GPR75-ASB3, DOK2, CIROZ, EXOC1L, PTGER1, SPX, SPAAR, LAPTM5,
AQP6, ACOT12, TMEM176A, DSG3, OBI1, SCUBE1, PATE4, GH1, HCLS1, NGEF, TRPM1, B3GAT1, MCU, MYO18B, ST6GALNAC2, CA10, ELOVL3, ORAI1, PRG2, RIMBP3C, CHI3L2, KRTAP13-4, DHX32, SLC17A3, PCDHGA11,
GNG5B, TLX3, GPD1, MEPE, ARL5C, CADPS2, GOLGA7B, NPM3, KCNE2, TMEM272, TSSK4, TNRC6B, ART3, IFITM5, PIGU, IL19, CABIN1, SEL1L2, TNFSF14, DNAH12, EBF2, EFNA3, CDKL4, HS6ST3, TAF9B,
ASAH2, SLC16A7, SCIN, NSD2, TEDC2, CHST9, GPR26, LRRK2, TAT, LOC124904542, NYX, FOXO4, PRB1, SPRN, PIK3C2G, NRROS, EZHIP, LOC124903372, RP1, PODN, NSUN3, PRSS38, OLIG1, F13A1, KLHL33,
NDUFS4, EXOG, TNFRSF6B, DSG1, ANKZF1, DHX37, DYDC1, WASF1, GPR82, PCDHGB3, MPP4, KLHL41, SPINK4, P2RY6, NDP, TACSTD2, R3HDML, ATOH7, PRPH2, ZFP57, HNRNPA1L2, UGT2B7, SCRT1, TAF7, OR52N4,
HNRNPA2B1, SOWAHB, RUFY4, SLC52A2, CRYBA1, LAMB4, PPA1, ZBTB1, VN1R1, ALDH8A1, CLEC4C, PRELID1, LOC124903233, FOSB, NFILZ, ODAPH, PCDHGA2, UBE2R2, DDB1, VMO1, IL5, TRIM15, DEDD2, RBM23, FNDC1,
SERTM1, LRRC74A, ZNF484, NLRP2, C20orf204, GPR132, PNLIPRP2, ITGB1BP2, SPEF1, C3AR1, TAOK1, QSOX2, PGBD5, PTPRM, DENND1B, MAGED4, B4GALNT1, PNPLA1, ZNF365, ANXA1, CCT2, MAP1LC3C, CDAN1, SERPINA11, DNAJC5B,
PAG1, ASCC3, ELN, IL36R, L3MBTL2, TNFRSF13C, UGT1A7, SHD, SLC2A7, GNG13, EXTL1, FRMPD2, DAW1, DEPP1, LURAP1L
